Set: DACH1
Species: Homo sapiens
Database: Harmonizome dataset CM4AI KOLF21J CRISPRi Gene Perturbation Atlas
Description: dachshund family transcription factor 1. This gene encodes a chromatin-associated protein that associates with other DNA-binding transcription factors to regulate gene expression and cell fate determination during development. The protein contains a Ski domain that is highly conserved from Drosophila to human. Expression of this gene is lost in some forms of metastatic cancer, and is correlated with poor prognosis. Multiple transcript variants encoding different isoforms have been found for this gene. [provided by RefSeq, Sep 2009] (NCBI Entrez Gene Database, 1602)
Set type: gene perturbation
Association: gene-gene perturbation associations by differential expression of gene A following perturbation of gene B
Measurement: gene expression by RNA-seq

Increased expression (234):
MYBPHL, OSR2, APLN, XCL1, NFAM1, PBOV1, CXCL1, TDRD6, C9orf152, OR51L1, TM4SF20, HES4, HGD, MYO7B, ZNF503, SCGN, MS4A4E, SCN2A, CYP2E1, TXNDC8, TSGA13, NDST4, UMODL1, CD68, ATG4A,
ABCA4, SLC22A7, CHRNA10, TMEM132C, NR4A3, LHX1, GRM6, ACADL, OR4D9, TSHZ1, TAS2R13, LACTBL1, MEIKIN, COPZ2, ADAT3, OR5V1, MISP, TREML2, SLC43A1, ATOH1, NLRP11, HNF4A, OR1R1, PCDHGA9, UNC93A,
PROP1, LTB4R2, PNLIPRP1, MYH1, ACER1, FMO1, C9orf43, ALDOB, CRACDL, AJM1, OR56B2, EXOC1L, WASH8P, MCTS2, OR52P1, PEAK3, CFAP276, CHCT1, CFAP100, MYZAP, C1QTNF9B, INSRR, RNF113B, MIA, TLR4,
LRIT3, ULBP1, OLAH, FAM43B, EDAR, S100G, C7orf57, CAPN8, TMEM40, XKR3, RTL1, ZNF705D, GATA1, MS4A3, SMCP, NPIPB8, VCX3A, HBA2, NLRP6, PAGE4, RESP18, BTNL3, UTS2B, FCRLB, B4GALNT1,
CDC20B, DLX6, ZBP1, C18orf63, SUPT20HL1, CD28, IGFBP7, SEL1L2, RSAD2, CCNI2, RBBP8NL, ARR3, MORN5, IFITM5, HRCT1, CHRNA2, C11orf16, C8G, CALR3, F2RL2, ITGA10, ANKRD55, GCOM1, CATSPERH, CTAGE9,
SCNN1B, CRYBB2, DPRX, MEFV, MYADML2, IL25, ZNF648, FAM25A, CCDC170, ADGRF4, POTEF, DEFB134, FGF10, OR52N2, OR52N5, CEACAM21, TTC36, TGM4, BTLA, DMRTB1, PHACTR3, OR4M2, SMIM10, SHOX, SFTA2,
SMPD3, MFSD6L, HSPB9, DRC7, ZP2, SLC17A3, TIGIT, OR1B1, GJC2, BTG4, KIF4B, DEFB110, MAGEA11, CNOT9, FLAD1, LCP2, SUPT5H, NEO1, LRRC1, COL9A2, PDCD7, SLC46A1, TRMO, ZBTB26, STC1,
NSG2, CPNE5, ANO3, NXPH2, PGAP4, BCL7B, IL1RAPL1, CA8, DNTTIP1, TEX10, CNTNAP2, HENMT1, ATP8B1, MLLT10, ARHGEF38, SH3KBP1, AMD1, ZNF528, CHST7, ATP13A3, RALGPS1, IQCN, HTR7, ZSCAN12, VN1R1,
ALX3, KCNAB1, FBLN7, PDE1B, SCP2, PLAU, STRIT1, DCTN1, PCDHA1, USP22, KBTBD2, HACL1, SNCAIP, TCTN1, TNS2, PARD3B, TNFAIP1, CXCR4, AMIGO2, LIN28A, IER5, RASGRF2, MADD, UBR5, TMEM259,
KLF13, UNC5D, MMP26, TANC1, NFKBIZ, GPATCH3, GULP1, KLHL12, IPO11

Decreased expression (107):
ELFN1 ASCL2 ZBED6 CHAD CD300A HHIPL2 ACKR4 FZD9 RORC DCAF12L2 APOB SNAI2 CD300LF GPR20 YPEL4 AVPR1B TAF9B GDF9 VCX3B ZC3H11C NDRG1 PHB2 GDNF LRG1 DUSP23
SEMG1 GOLGA8R HSPA1L CRHR1 KRT222 ZNF750 CFP CNR2 KLK14 COL17A1 DNAJB13 CCDC102A SULT1C4 BCKDHA BOD1 FRS3 RAB25 AP5S1 FSTL3 RTRAF HMMR ANP32A JPT2 LPAR3 RPS6KB2
OR3A2 ZSCAN32 FBRS ZNHIT3 MRPS31 NISCH NAGA NELL2 LUC7L2 LRP5 OLFM2 MOGAT3 FLT3 CAMKK2 PELI3 PLEKHA1 NBPF8 JAKMIP1 TBC1D8B GLCCI1 GABRB1 TMEM64 P2RX4 ARAP2 SF3B4
RAMACL IL6ST-DT RAB27B TCF3 PSMA7 VPS13B SRRM2 ODAD3 COX6B1 SLC35F1 PHAF1 CPE SLC25A37 CLDN10 PNISR MYCBPAP PIGG GPRASP2 VAMP1 UTP15 MTRF1 RPL12 AGBL5 OAT PRR13
RO60 ZNF224 IL10RB NUP54 GOLGA6L9 ARHGEF19 DPY19L4
